Set: AA-84-BX70_0.01uM
Species: Homo sapiens
Database: Harmonizome dataset NIBR DRUG-seq U2OS MoA Box Gene Expression Profiles
Description: Dose=0.01uM, (3R,5S)-N3-Cyclopropyl-N5-((R)-1-ethoxy-4-methylpentan-2-yl)-N3-(4-ethoxy-5-ethylpyridin-2-yl)piperidine-3,5-dicarboxamide, Renin Inhibitors targeting REN (Novartis, 25141650)
Link: https://pubchem.ncbi.nlm.nih.gov/compound/25141650
Set type: drug perturbation
Association: gene-drug perturbation associations by differential expression of gene following drug perturbation
Measurement: gene expression by RNA-seq

Increased expression (2):
BUD31 ACTR1A

Decreased expression (7):
EIF3F ZNF76 KNSTRN RGL2 ACAA2 BACE2 PBRM1
